# BRD-K30743633_BL-073_PC3_6.0_h_10.0_um

Organism: Homo sapiens
Source: Harmonizome dataset LINCS L1000 CMAP Signatures of Differentially Expressed Genes for Small Molecules
Set type: small molecule perturbation
Association: gene-small molecule associations by differential expression of gene following small molecule perturbation
Measurement: gene expression by L1000 assay

Increased expression (39):
- 1060P11.3
- ALB (albumin)
- APBB2 (amyloid beta precursor protein binding family B member 2)
- APOD (apolipoprotein D)
- AZGP1 (alpha-2-glycoprotein 1, zinc-binding)
- BLNK (B cell linker)
- CADM1 (cell adhesion molecule 1)
- CCN2 (cellular communication network factor 2)
- CD1E (CD1e molecule)
- CD24 (CD24 molecule)
- CD52 (CD52 molecule)
- CD9 (CD9 molecule)
- CEP15 (centrosomal protein 15)
- CHI3L1 (chitinase 3 like 1)
- CIAO3 (cytosolic iron-sulfur assembly component 3)
- CPE (carboxypeptidase E)
- CRYBG1 (crystallin beta-gamma domain containing 1)
- DHRS2 (dehydrogenase/reductase 2)
- DIPK1A (divergent protein kinase domain 1A)
- DNTT (DNA nucleotidylexotransferase)
- FGG (fibrinogen gamma chain)
- FHL1 (four and a half LIM domains 1)
- G0S2 (G0/G1 switch 2)
- GNA15 (G protein subunit alpha 15)
- HLA-DQA1 (major histocompatibility complex, class II, DQ alpha 1)
- MMP2 (matrix metallopeptidase 2)
- MZB1 (marginal zone B and B1 cell specific protein)
- PEG10 (paternally expressed 10)
- PLA2G4A (phospholipase A2 group IVA)
- PPP1R13B (protein phosphatase 1 regulatory subunit 13B)
- RFNG (RFNG O-fucosylpeptide 3-beta-N-acetylglucosaminyltransferase)
- RGCC (regulator of cell cycle)
- RGS5 (regulator of G protein signaling 5)
- SHB (SH2 domain containing adaptor protein B)
- SLC27A3 (solute carrier family 27 member 3)
- SNX7 (sorting nexin 7)
- TIMM9 (translocase of inner mitochondrial membrane 9)
- TMCC1 (transmembrane and coiled-coil domain family 1)
- VAMP1 (vesicle associated membrane protein 1)

Decreased expression (36):
- AHNAK (AHNAK nucleoprotein)
- AQP3 (aquaporin 3 (Gill blood group))
- BTN3A2 (butyrophilin subfamily 3 member A2)
- CA12 (carbonic anhydrase 12)
- CDKN1C (cyclin dependent kinase inhibitor 1C)
- CHL1 (cell adhesion molecule L1 like)
- CXCL8 (C-X-C motif chemokine ligand 8)
- DNAJC12 (DnaJ heat shock protein family (Hsp40) member C12)
- DST (dystonin)
- ECI2 (enoyl-CoA delta isomerase 2)
- GNAS (GNAS complex locus)
- GRB14 (growth factor receptor bound protein 14)
- LAMC1 (laminin subunit gamma 1)
- LAMC2 (laminin subunit gamma 2)
- LTF (lactotransferrin)
- MACF1 (microtubule actin crosslinking factor 1)
- MAFB (MAF bZIP transcription factor B)
- MXRA5 (matrix remodeling associated 5)
- NAV3 (neuron navigator 3)
- NR2F2 (nuclear receptor subfamily 2 group F member 2)
- NR4A2 (nuclear receptor subfamily 4 group A member 2)
- NRN1 (neuritin 1)
- PI3 (peptidase inhibitor 3)
- PTCH1 (patched 1)
- S100A10 (S100 calcium binding protein A10)
- SERPINB6 (serpin family B member 6)
- SLC27A2 (solute carrier family 27 member 2)
- SLC39A8 (solute carrier family 39 member 8)
- SLIT2 (slit guidance ligand 2)
- SMARCA2 (SWI/SNF related BAF chromatin remodeling complex subunit ATPase 2)
- SORD (sorbitol dehydrogenase)
- TFF1 (trefoil factor 1)
- TLE1 (TLE family member 1, transcriptional corepressor)
- TMBIM6 (transmembrane BAX inhibitor motif containing 6)
- TPD52L1 (TPD52 like 1)
- TSPAN8 (tetraspanin 8)
